Set: Lonafarnib_NCI-H596
Species: Homo sapiens
Database: Harmonizome dataset Tahoe Therapeutics Tahoe 100M Perturbation Atlas
Description: Lonafarnib perturbation in NCI-H596 cell line (Tahoe Therapeutics)
Set type: drug perturbation
Association: gene-drug perturbation associations by differential expression of gene following drug perturbation
Measurement: gene expression by RNA-seq

Increased expression (46):
- GAPDH (glyceraldehyde-3-phosphate dehydrogenase)
- EGFR (epidermal growth factor receptor)
- FAT1 (FAT atypical cadherin 1)
- RTN4 (reticulon 4)
- RPS3 (ribosomal protein S3)
- FNIP1 (folliculin interacting protein 1)
- UBC (ubiquitin C)
- ASPH (aspartate beta-hydroxylase)
- RAB7A (RAB7A, member RAS oncogene family)
- ZNF292 (zinc finger protein 292)
- RPL23 (ribosomal protein L23)
- ERO1A (endoplasmic reticulum oxidoreductase 1 alpha)
- CD55 (CD55 molecule (Cromer blood group))
- ANXA2 (annexin A2)
- NDRG1 (N-myc downstream regulated 1)
- EFNA5 (ephrin A5)
- NUP58 (nucleoporin 58)
- DSCAM (DS cell adhesion molecule)
- KMT2E (lysine methyltransferase 2E (inactive))
- LDHA (lactate dehydrogenase A)
- RASSF8 (Ras association domain family member 8)
- ACTN4 (actinin alpha 4)
- SLC2A3 (solute carrier family 2 member 3)
- SPTBN1 (spectrin beta, non-erythrocytic 1)
- TBC1D22A (TBC1 domain family member 22A)
- NAMPT (nicotinamide phosphoribosyltransferase)
- PARD3 (par-3 family cell polarity regulator)
- MT2A (metallothionein 2A)
- NFAT5 (nuclear factor of activated T cells 5)
- ANKRD11 (ankyrin repeat domain 11)
- TMSB10 (thymosin beta 10)
- TXNRD1 (thioredoxin reductase 1)
- PTPRM (protein tyrosine phosphatase receptor type M)
- RBM39 (RNA binding motif protein 39)
- HSP90B1 (heat shock protein 90 beta family member 1)
- SLC38A1 (solute carrier family 38 member 1)
- RLF (RLF zinc finger)
- ELL2 (elongation factor for RNA polymerase II 2)
- RPS27A (ribosomal protein S27a)
- WAC (WW domain containing adaptor with coiled-coil)
- MYO10 (myosin X)
- BZW1 (basic leucine zipper and W2 domains 1)
- TPT1 (tumor protein, translationally-controlled 1)
- EEF2 (eukaryotic translation elongation factor 2)
- PGK1 (phosphoglycerate kinase 1)
- RPS6 (ribosomal protein S6)

Decreased expression (52):
- PDE10A (phosphodiesterase 10A)
- EXT1 (exostosin glycosyltransferase 1)
- RABGEF1 (RAB guanine nucleotide exchange factor 1)
- HMGA2 (high mobility group AT-hook 2)
- MYCBP2 (MYC binding protein 2)
- VIM (vimentin)
- PABPC1 (poly(A) binding protein cytoplasmic 1)
- CXCL8 (C-X-C motif chemokine ligand 8)
- TRIO (trio Rho guanine nucleotide exchange factor)
- ADAMTS6 (ADAM metallopeptidase with thrombospondin type 1 motif 6)
- EIF1 (eukaryotic translation initiation factor 1)
- GBE1 (1,4-alpha-glucan branching enzyme 1)
- WSB1 (WD repeat and SOCS box containing 1)
- ZBTB20 (zinc finger and BTB domain containing 20)
- ERRFI1 (ERBB receptor feedback inhibitor 1)
- PTK2 (protein tyrosine kinase 2)
- RPS8 (ribosomal protein S8)
- PDE4D (phosphodiesterase 4D)
- RPL35A (ribosomal protein L35a)
- FNDC3B (fibronectin type III domain containing 3B)
- DST (dystonin)
- IGF2 (insulin like growth factor 2)
- HERC4 (HECT and RLD domain containing E3 ubiquitin protein ligase 4)
- IMMP2L (inner mitochondrial membrane peptidase subunit 2)
- AKAP12 (A-kinase anchoring protein 12)
- LMO7 (LIM domain 7)
- RPL19 (ribosomal protein L19)
- FTL (ferritin light chain)
- JMJD1C (jumonji domain containing 1C)
- ESYT2 (extended synaptotagmin 2)
- TM4SF1 (transmembrane 4 L six family member 1)
- ATXN1 (ataxin 1)
- PRELID2 (PRELI domain containing 2)
- PTMA (prothymosin alpha)
- ITGA2 (integrin subunit alpha 2)
- HSPA5 (heat shock protein family A (Hsp70) member 5)
- MAGI2 (membrane associated guanylate kinase, WW and PDZ domain containing 2)
- TANC2 (tetratricopeptide repeat, ankyrin repeat and coiled-coil containing 2)
- GPRC5A (G protein-coupled receptor class C group 5 member A)
- HLA-A (major histocompatibility complex, class I, A)
- CCNI (cyclin I)
- MCL1 (MCL1 apoptosis regulator, BCL2 family member)
- PRKCA (protein kinase C alpha)
- FN1 (fibronectin 1)
- HSP90AA1 (heat shock protein 90 alpha family class A member 1)
- GPBP1 (GC-rich promoter binding protein 1)
- SETD5 (SET domain containing 5)
- MYO1E (myosin IE)
- ENO1 (enolase 1)
- PKM (pyruvate kinase M1/2)
- RPL30 (ribosomal protein L30)
- RPS12 (ribosomal protein S12)
